Damage Activates Sting Promote GSE134950 1
Mus musculus, Enrichr library RNAseq Automatic GEO Signatures Mouse

Study: GSE134950
Set type: genes differentially expressed between conditions of a GEO RNA-seq study

Up-regulated or higher (250):
1110032F04Rik, Acad9, Adh1, Adh6-ps1, Adrb2, Agps, Ahsa2, Aifm3, Akr1c18, Aldh3a2, Angptl7, Ank2, Ankrd29, Ankrd33b, Apoa4, Apoh, Aqp6, Arsg, Asb13, Asxl3, Atp11a, Atp6v0e2, Atp6v1b1, Atp6v1c2, AW822252,
B4galt5, Bbs7, Bcat1, Bid, C8a, Ccdc6, Cd55, Cdhr5, Ces2b, Chrdl1, Chst11, Chst3, Chst7, Cldn16, Cldn18, Cndp2, Col19a1, Col5a2, Col6a6, Corin, Cox20, Crtap, Csad, Csgalnact1, Ctdspl,
Ctnna2, Ctsh, Cyp4a12a, Cyp51, Cyp7b1, D630045J12Rik, Dcst1, Defb29, Depdc1b, Depdc7, Dhx29, Dio1, Dleu7, Dok5, Dpp7, Dusp15, Echdc2, Eml5, Enox1, Entpd4, Entpd4b, Erc2, Eri2, Erp44, Espn,
Etv1, Exoc3l4, Fam107a, Fam171a1, Fam217a, Fbxl2, Fbxo10, Fbxo7, Fgfr4, Fras1, Frmpd3, Frrs1, Frzb, Fut8, Galnt1, Gcgr, Gcnt2, Glb1l, Glcci1, Glis1, Glt1d1, GM10040, Gm10109, Gm15280, Gm37102,
Gm6300, Gpr137b, Gpr155, Grtp1, Gsap, Gtf2h2, H2ac18, H4c9, Hacd2, Hepacam2, Herc4, Hexb, Hmgcr, Hps3, Hs6st2, Hsd11b1, Hsd17b11, Hsd17b2, Hsf2bp, Htra1, Hunk, Id4, Idi1, Idi1-ps1, Ifrd2,
Itih1, Itih2, Kcng1, Khdrbs3, Kif20b, Kit, Klkb1, Krt15, Lactb, Lama3, Lbr, Ldc1, Lipo2, Lipo3, Lpin2, Lztr1, Malrd1, Mapda, Med21, Met, Mlxipl, Mocos, Mtrex, Mturn, Myh11,
Myo15b, Nccrp1, Nceh1, Neu2, Nlrc4, Nsg2, Nt5c3, Nt5e, Ntn1, Nxpe3, Oxgr1, P4ha1, Pals2, Pam, Pde6a, Pdk3, Pdss1, Pdzrn3, Pex5l, Pld1, Plod2, Pnp, Prkd3, Prxl2a, Pzp2,
Rab38, Rad1, Ralgps2, Rdh5, Reln, Ren1, Rhov, Rhpn1, Rnf169, Robo3, Ryr2, Satb2, Sel1l3, Sp5, Slc14a2, Slc15a2, Slc22a7, Slc25a48, Slc30a2, Slc30a5, Slc39a8, Slc44a4, Slc46a1, Slc46a3, Slc4a1,
Slc4a9, Slc6a15, Slc9a8, Slc9d1, Slco1a1, Slco3a1, Slitrk6, Smarca2, Snx31, Snx6, Snx7, Soat1, Socs7, Spats2l, Stk32b, Stxbp4, Syp, Syt14, Tc2n, Tfam, Tfec, Timd2, Tlr12, Tmem140, Tmem144,
Tmem150a, Tmem169, Tmem207, Tmem237, Tmem243, Tmtc4, Trib2, Trim7, Tspan13, Ttyh2, Tulp3, Tyw3, Ugt2a3, Umod, Upk1b, Vill, Vps8, Wasf3, Wfdc15b, Wnt11, Zbtb44, Zfp35, Zfp697, Zhx1, Znrf2

Down-regulated or lower (250):
Abcc4, Astn2, Itpr3, Rcc2, Unc5b, Ap1m2, Prune2, Rin1, Myof, Cdkn1a, Plin4, Gpnmb, Gm8730, Hebp2, Sh2d4a, Tcirg1, Fut1, Tceal9, Tenm4, Fam110b, Trim66, Ppp2r2c, Soat2, Aldh1l2, Rcn1,
Pgap2, Rgs11, Nin, Gramd2a, Asns, Stc2, Gm8046, Capn5, Arhgap44, Bcl2l14, Vwa5b1, Tnip1, Ddit3, Gm9732, Nrip2, Aldh1a2, Iqgap3, Mid1ip1, Nhsl3, Tesc, Ephb2, Nppb, Lgals3, Wars1, B4galnt1,
Hspg2, Cenpf, Catsperd, S100a14, Scin, Gdf15, Vopp1, Lipg, Hif1a, Fam167a, Pabpc4, Gars1, Slc1a5, Rhbdd1, Emb, Slco1a8, Shisal1, Phf10, Slc44a3, Akr1b8, Slc4a3, Phgdh, Mki67, Lars1, Arhgdig,
Maoa, Csnk1e, Me2, Apoe, L1cam, Arpc1b, Pmm1, Liat1, Pla2g7, Arhgap11a, Rassf6, Itga3, Dlg2, Acot2, B4galnt2, Rbms2, Col11a2, Capn1, Gdpd1, Emp2, Igdcc4, Hfe, Hexa, Tspan8, Atf4,
Sars1, Ptprm, Slc38a1, Rusc1, Coro6, Eif4ebp1, Rec8, Fam174b, Cyb5r1, Myo1d, Aldh18a1, Mgp, Kif20a, Col18a1, Mex3a, Krt18, Lpo, Cpne8, Il1rn, Fdps, Ccnd2, Il17re, Rsad1, Eef2k, Rrm2,
Nupr1, Vrtn, Olfm1, Pck2, Cldn4, Trf, Cdca7l, Jdp2, Stbd1, Tbc1d2, Tmeff1, Gm10275, Fgfr2, Dusp4, Tubb2a, Ttk, Tnfrsf10b, Loxl4, Gtpbp2, Lhfpl2, Kif26b, Cyp2s1, F13a1, Mpzl2, Scarb1,
Optn, Pappa, Slc7a5, Parm1, Niban1, Slc29a2, Sack1f, Trib3, Eda2r, Sdk1, St14, Atf5, Mab21l3, Pla2g2e, Anks6, Ephx1, Lrrc20, Cdsn, 1700024B05Rik, Abcc1, Mt2, Slc7a1, Slc7a3, Lcn2, Scn1b, Jpt2,
Ildr1, Rab15, Pde8b, Samd5, Trpv5, Susd4, Mfge8, Bri3bp, Chka, Top2a, Sec14l2, Adra1d, Anln, Setd7, Hkdc1, Vat1, Dsg2, Wnt10a, Angptl6, Acsf2, Gm8165, Cars1, Gm7247, Mbp, Pde3b,
Aldh1b1, Dsp, Hpcal4, Hmga1, Serpinb3a, Arhgef4, Slc7a11, Tnik, Asrgl1, Pfkp, Tacstd2, Kif1a, Sh3bp4, Nt5c1a, Areg, Pygb, Gsta4, Arnt2, Myo5c, Gsto1, Piezo1, Ltbp3, Niban2, Mthfd2, Tubb2b,
Slc44a2, Lrrc31, Atf3, Rragd, Sox11, Fn1, Sort1, Spns2, Gc, Epn3, Stk39, Chac1, Pla2g4a, Adora1, Arhgef2, Anxa6, Tex15, Nrg1, Arhgef37, Dsc2, Eno2, Map1b, Zfr2, Ankrd45
